Organism: Homo sapiens
Source: Enrichr library LINCS L1000 Chem Pert
Set type: genes differentially expressed after treatment with a drug or compound
Resource: https://clue.io/

Up-regulated or higher (106):
AOX1 ADAM12 LMX1B EPHX2 ITPR1 AGRN TGFBR2 DYRK2 DPF2 INO80B SYNRG OASL DLEC1 IGHM ZP2 UBR7 CCND2 TJAP1 EDEM3 ADRA1A TAPBPL ZSCAN16 ARHGEF12 IL16 PID1
CXCL2 EFCAB11 DTNB CA4 CTSZ ZNF84 NSUN6 ZNF839 RASGRP2 ZNF787 POLR1HASP PYCR3 ZPBP ASAP2 TBX10 WASHC3 ZSCAN12 ZYX FOXN3 LOC100508797 CEP76 NPAS2 MTMR1 DKFZP434A062 IMPG1
NAP1L1 CTSL HSPG2 UBE2C GATA1 RRN3P1 LRFN4 EIF2B3 UBAP2L LIMCH1 PRPF18 NRIP3 ZNF79 SUMO2 HDAC6 NPM1 PTPRC KCNN4 EI24 BAHCC1 HNRNPH3 IVD EPAS1 COX7C TAF1A
PSMD10 PTPRO ZNHIT3 ATF1 NRF1 RAD50 WFDC8 H2BC8 LAMB1 PRC1 CLIP1 IPO7 ACD LMO4 PNP ZRSR2 CTBP2 FBXO9 TLL2 FASTKD5 ZZEF1 CEP104 NUBP2 KIAA0509 ZNRF4
ITPK1 IDS MAB21L1 ZNF93 ITGA2B ZNHIT1

Down-regulated or lower (113):
ABCC3 ABHD5 ACADL ACOX3 ACRV1 ACSBG1 ACSBG2 ADCY2 ADH5 ADM AGBL2 AICDA AKT1 AMACR ARID5B ARL4D ARPP19 ASB8 ATP2C1 AVIL B4GALT7 BABAM2 BLK BRWD1 BUB1
C11orf71 C6orf62 CA9 CALM1 CALU CAPRIN2 CCDC59 CCDC85B CCL5 CD58 CDK16 CDKN2D CEP135 CHIC2 COCH COL10A1 COMMD4 COPZ2 COQ8A CRK CRYAB CRYZ CSH1 CTAG2 CTRL
CXCR3 CYB5R4 CYP1A1 DCK DDX3X DHRS9 DNAH3 DOT1L DUSP3 EEF1D EGFR EGOT EHMT1 EIF4EBP1 ELAC1 ELK1 EPB41L1 ERG28 FDPS FGFR1 FMO2 FNDC4 FXR1 GALE GAP43
GRM5 GUCY1A2 GULP1 H4C4 HNRNPH2 HTRA2 IL27RA ING4 IQGAP1 KDELR2 KHDC4 LOXL1 LSR MAPKAPK2 MYL9 NISCH NR1H2 PPIL2 PRCP PRKAR1B PSMD9 PYY RECK REX1BD RNMT
RPA1 RPL39L SHB SLC25A46 SNCA STAMBP STIMATE TGFBR2 TM9SF3 TMED10 TP53BP1 TSPAN3 ZNF814

Gene list: CPC003 HA1E 24H-podofilox-10.0
